Organism: Rattus norvegicus
Source: Enrichr library TG GATES 2020
Set type: genes differentially expressed in rat or human cells and tissues after a compound
Resource: https://toxico.nibiohn.go.jp/english/

Genes (587):
Abca8a, Abcb10, Abcc3, Abcg2, Abhd1, Abhd2, Ablim1, Acaca, Acat2, Dap, Aco1, Acot12, Acp2, Acsf2, Acsl4, Acsm3, Acss2, Acyp2, Adck5, Adcy6, Adgrg2, Adh1c, Adh4, Adh7, Adipor2,
Adora2b, Adss1, Afp, Agpat3, Agtr1a, Agxt, Ak2, Akr1b7, Akr1c14, Akr1d1, Akr7a3, Alas2, Albfm1, Alcam, Aldh1a1, Aldh1a7, Aldh1b1, Aldh1l1, Aldh5a1, Ankh, Ankrd44, Ano10, Ano7, Anxa4, Anxa7,
Dao, Aox1, Apba3, Apbb3, Aplnr, Apmap, Apoa1, Apoa4, Apob, Apobec1, App, Aqp7, Por, Arhgap24, Arhgef28, Arhgef3, Arl6ip1, Armc1, Armc9, Arsk, Arsl, Asns, Asrgl1, Atf5, Atp11c,
Atp1a1, Atp1b1, Atp5if1, Atp5me, Atp8a1, Atp8b1, Atxn1l, Aurka, Bbox1, Bche, Bckdk, Bcl3, Bcl9, Bdh2, Bdp1, Bmf, Bnip3, Btg2, C10h17orf58, C11h21orf91, C1h6orf120, C2h4orf46, C8h11orf65, Ca2, Ca3,
Capns1, Cav2, Cavin3, Cc2d2a, Ccnb1, Ccnd1, Cd14, Cdc20, Cdc50b, Cdh17, Cdkn1a, Cdkn3, Cebpb, Cemip, Cers2, Cgrrf1, Chd1l, Chic1, Chmp4c, Chordc1, Cish, Clca2, Clcn5, Cln3, Clybl,
Cmtm6, Cndp2, Coa7, Comtd1, Copz2, Coq10a, Cpne8, Cpox, Crem, Cry1, Cryl1, Csrp1, Ctf1, Cux2, Cxcl9, Cyfip2, Cyp1a1, Cyp26a1, Cyp2d4, Cyp2f4, Cyp2j3, Cyp2j4, Cyp2t1, Cyp2u1, Cyp4a8,
Dbi, Dcph1, Ddhd2, Ddx39a, Dhcr7, Dido1, Dio1, Dipk2a, Dlgap1, Dmgdh, Dnaja1, Dnmt3b, Dpt, Drd2, Dsc2, Dsg2, Dusp1, Dynlt3, Ech1, Echdc1, Echdc3, Eci2, Eci3, Ednra, Ehhadh,
Eif4ebp3, Eipr1, Elapor1, Elovl5, ENO1B, Epcam, Ephx1, Eprs1, Erg28, Eri2, Extl1, Extl2, F2r, Fabp12, Fabp2, Fabp7, Fam13a, Fam174c, Fbxo46, Fcna, Fdps, Fdx2, Fgf1, Fitm2, Fkbp4,
Flcn, Flot2, Flvcr2, Flywch2, Fmo1, Fmo5, Foxh1, Gadd45g, Gale, Galk2, Gas5, Gbp7, Gcdh, Gck, Gfm1, Gfra3, Ggact, Glud1, Glyatl2, Gnai3, Gnpnat1, Gpr146, Gpr155, Gps1, Gpx2,
Grtp1, Gstk1, Gsta3, Gsta4, Gstm4, Gstm7, Gstp1, Gstt3, Gulo, Gypc, Gys2, Hamp, Hao2, Hbb-b1, Hccs, Hdac11, Hdac2, Hdc, Herpud1, Hes1, Higd1a, Hmgcr, Hmgcs1, Hnrnpa3, Hnrnpll,
Homer1, Hsdl2, Hyi, Hyls1, Ier2, Ier5, Ifi44, Ifitm3, Ifnar2, Igf2bp3, Igfbp1, Igfbp2, Igfbp4, Igsf11, Il1rap, Il1rn, Il33, Il6r, Inhba, Ino80b, Insig2, Ip6k2, Jun, Junb, Kalrn,
Kif26b, Klf15, Klf3, Klf6, Klhdc7a, Kmo, Kng2, Kynu, Lactb2, Larp4b, Ldha, Cdk1, Lect2, Letm1, Lgals3, Lgsn, Lims2, Lin7a, Lipc, LOC100910424, LOC100912167, LOC102546784, LOC102554026, LOC501038, LOC684841, Lox,
Loxl2, Lrp11, Lrp3, Lrrn4, Lurap1l, Lyst, Lyz2, Mab21l3, Macrod1, Maf1, Mafb, Maged1, Man2b1, Mark3, Mcf2l, Mcts2, Me1, Mettl15, MFAP1B, Mgll, Mgp, Mgst2, Mid1ip1, Mlxipl, Mmd,
Mmd2, Mphosph8, Mreg, Mrps33, Msh3, Mt2, Mtap, Mup4l1, MUP8, Mvd, Myo7b, Myocd, Naa20, Nampt, Naxd, Ncald, Ncor2, Ndufaf4, Nmnat3, Nox4, Slc66a2, Nqo1, Nr0b2, Nr1i3, Nr3c1,
Nrbp2, Nrep, Nsdhl, Nt5dc1, Nt5e, Nupr1, Oaf, Obp3, Ociad2, Ocln, Odc1, Olr59, Onecut2, Omd, Osbpl11, Otub2, Otud7b, P2rx4, Pabpc1l2a, Pabpc4, Pabpn1, Palmd, Papss2, Paqr7, Paqr9,
Parp9, Pclaf, Pdcd4, Pdcl3, Pdgfrb, Pdhb, Pdp2, Pdzrn3, Pemt, Pepd, Perp, Pfkfb1, Pgk1, Pgpep1, Pgrmc2, Phlda3, Pklr, Pkp4, Pla2g12a, Plaat3, Plcxd2, Pld1, Plekha4, Plin2, Pm20d2,
Pmepa1, Polg2, Poteml2, Ppil3, Ppm1k, Ppp1r10, Ppp1r3b, Ppp2r1b, Ppp2r2d, Ppp2r5e, Ppp3ca, Prc1, Prelid3b, Prickle2, Prlr, Prodh1, Prodh2, Proser2, Prpsap1, Prr12, Prr5, Psat1, Psmc6, Psmd12, Psmd7,
Ptger3, Ptgfrn, Ptprn2, Pts, Pygl, Rabgef1, Rangap1, Rapgef5, Rarres1, Rb1, Rbfa, Rbm39, Rcan1, Rcan2, Reep6, Reps2, Retreg1, Rgs3, Rnf215, Rnpepl1, Rprm, Rsrp1, RT1-CE1, Rtn4, Rtn4rl2,
Rxrg, Sall1, Sat2, Sbspon, Sccpdh, Sdc1, Sdsl, Sec11c, Sectm1b, Serpina3c, Serpina3l, Serpina6, Serpina7, Sesn1, Sez6, Sfmbt2, Sfxn1, Sgk1, Sh2d4a, Sh3bp5, Sh3d19, Sik2, Simc1, Slc10a2, Slc13a4,
Slc16a10, Slc16a13, Slc16a7, Slc17a1, Slc17a3, Slc18a1, Slc19a2, Slc22a18, Slc22a23, Slc22a7, Slc22a8, Slc25a12, Slc25a25, Slc26a1, Slc26a8, Slc29a1, Slc34a2, Slc35b1, Slc38a3, Slc43a1, Slc44a1, Slc44a4, Slc46a1, Slc4a4, Slc50a1,
Slc7a5, Slc9d1, Slco1a6, Slco1b2, Smlr1, Smoc1, Snrnp25, Snx11, Sos2, Sparcl1, Spink1, Spsb4, Sptbn2, Sqor, St6galnac4, St8sia1, Stau2, Steap3, Sult1c2a, Sult1c3, Sult2a6, Sult2b1, Sun2, Svil, Syne2,
Tcea3, Tcp11l1, TCPM1, Tfe3, Tfg, Tgm2, Thoc5, Thrsp, Timm8b, Timm9, Timp3, Tle1, Tm7sf2, Tmed5, Tmem106b, Tmem106c, Tmem14c, Tmem252, Tmem37, Tmem41b, Tmem50b, Tmem64, Tnfsf13, Tom1l1, Tp53inp2,
Tpmt, Tpp2, Tprn, Tpst1, Trib1, Trim24, Tsc22d1, Tstd1, Tstd3, Tuba4a, Tusc3, Ube2c, Ugcg, Uggt1, Ugp2, Ugt2b1, Ugt2b34l1, Usp39, Vti1a, Wdfy1, Wfdc2, Wsb1, Xiap, Xpnpep2, Yipf3,
Zbtb20, Zdhhc23, Zeb2, Zfp395, Zfp575, ZFP750, Zfp874b, Zfp90, Zfyve19, Zmiz2, Zscan5b

Gene list: 14d MTZ
